Organism: Homo sapiens
Source: Harmonizome dataset LINCS L1000 CMAP CRISPR Knockout Consensus Signatures
Set type: gene perturbation
Association: gene-gene associations by differential expression of gene A following perturbation of gene B
Measurement: gene expression by L1000 assay

Increased expression (250):
PITX3, TCTA, CDH1, S100A7, DCUN1D4, ASS1, CAMK2N1, RPS4Y1, NVL, PAK1, EIF1AY, CLNS1A, PAPSS2, AKR7A2, HAL, DEFB1, THBS1, NPTX2, S100A14, STMN2, PADI2, DDX3Y, SST, PHLDA2, NDRG1,
PDZK1IP1, AHNAK2, RNF128, E2F2, KDM5D, PI3, BCL11A, KRT14, SCNN1A, DEPP1, AHNAK, PCSK1, FCGBP, SDC1, PRTN3, SLC3A1, POLR2I, SPINT2, S100A10, SNCA, CRABP1, SH3YL1, PRUNE2, COXFA4L2, CX3CR1,
VAMP8, FABP7, FGFR1, GUCY2C, FAR2, INSM1, AAMDC, LGALS13, CLCA1, RAB11FIP1, AMMECR1, ZG16, ZIC1, SNAP25, BLTP2, KRT20, KRT5, MEN1, PYCARD, ARL4A, GRB7, SERPINA3, ZNF331, PCSK1N, RELB,
YBX3, TUBB2A, TRIM36, SCAND1, CREB3L1, TOX3, HSPA2, NSG1, KLHDC8A, XYLT1, SNHG32, IGFBP2, TRIB2, BEX1, VEGFA, CHGA, PCOLCE2, CLCA4, MIA, CLEC11A, YWHAH, TM7SF3, CNOT4, MAL, INHBA,
SOSTDC1, PGAP4, TP53I3, RUNX1, H1-2, KLF6, DDT, CALML5, CXADR, SH2B3, CSTA, INAVA, SEH1L, USP9Y, MS4A12, CASP1, AZU1, CST6, BIK, HSD11B2, FXYD3, CHGB, NEFM, WSB2, RPS5,
EPCAM, MICAL2, PUF60, BMP7, BAMBI, CLTB, HSP90B2P, CCP110, CYP27B1, MUC2, UCHL1, IGLL1, NOL3, S100A2, ATP11B, RAP1GAP2, TXNDC9, RBM3, SYNE3, CCK, EIF3F, ETFB, CLDN7, SNRPD3, SI,
CRYBG1, TUFT1, CYB5A, IMPACT, CMAS, GLRX5, MGST3, TARBP1, GYPC, POLG2, CLDN8, AKR7A3, MT1E, ASCL1, SUGCT, SERPINB1, CAVIN3, FOXL2, SDC4, SPINK4, TEAD4, HAPLN1, STON1, F12, FABP1,
LST1, MRPL57, TAGLN3, GATD3, RFC2, ESM1, BBOX1, NETO2, RPS14P3, LEFTY1, ZNF544, MPHOSPH6, C14orf132, NDUFB7, TNIP1, XPO7, ATP5MC2, ACOT7, WARS1, FERMT1, RGS10, RAP2A, SPON1, ELANE, KRT16,
DUSP6, CA4, MEG3, EI24, HPCAL1, SMCO4, CD93, MLH1, PDCD4, IL1R2, PSPH, UQCRC2, GAP43, CA12, BICD1, NRIP3, GTF3A, COG7, SERPINA1, ACE2, SHROOM2, NOTCH1, ZMYND8, KHDRBS3, EEF1A2,
MAPKAPK5-AS1, VSNL1, EIF3D, SLC22A4, HLA-DQA1, WFDC1, TTTY15, FBXO9, SARS1, EIF4A1, PGAP3, PARL, APLP2, LTA4H, CAPN9, AHCY, IER2, ITGA4, COPS7A, GPI, SCGB2A1, RBM34, GALNT6, TYRP1, CARHSP1

Decreased expression (249):
PCNA XIC GOLM1 MTUS1 GEM DYNLL1 IL6ST ARID4B COL4A5 RBPMS GNG11 TBC1D9 TPD52L1 CD320 SLCO4A1 AKR1C2 AGR2 FUCA1 SERPINB8 MAGEA3 HACD3 ABAT IRS1 APOLD1 SPRY2
CXCL13 CPE AKR1C1 IGF1 TGM2 PGGHG PCP4 SPRY1 NCOA2 ZMIZ1 PLCB1 PFKFB3 TCIM FERMT2 RPS6KA5 MET TNC ZBTB38 SORBS1 DCPH1 CFI TPBG PHACTR2 AKR1C3 PERP
MEIS2 ZBTB18 MNAT1 ELL2 PALLD SUB1 TGFB1 PLIN1 IGHMBP2 PDE8B SNX7 MYBPC1 ELK3 CADM1 TFPI2 EFEMP1 ZNF423 ITGA6 CCL19 SEMA3C RTN2 COL15A1 ANXA3 PNISR TIMP3
MN1 PSD3 PLTP PCLAF ALDH3A1 YME1L1 ASPH CTSH KANK1 MACROD1 HSPB8 SLC25A46 PDLIM3 KIF5B FHL1 SCD SDC2 NIBAN1 TNIK GPATCH8 SMC1A CCL21 MERTK OSMR ERBIN
MMD MPDZ FADS1 SLIT2 CSRP2 TMEM106B CSGALNACT1 UBE2J1 PMM2 HSPA1A DES CD163 ACSL3 GLUL KCNN3 CCL18 SH3BGRL FRS2 IGF2BP3 THBS4 ARPP19 BCL6 WIPF1 NIPSNAP2 CAMP
LRP1 HSD17B4 GNG12 TIMP1 CHN1 SYNM VWF PDE4DIP MAN2A1 IL33 NBEA PAX5 TPM4 DCHS1 MEOX1 BST2 ZNF589 EGFL6 DDX3X DOCK9 SASH1 NINL SLC25A13 TMED5 CLU
ENTREP1 MAOA STARD13 FGG CAPN6 MMP2 PCDH9 KRT17 MAP7 TTN TSPYL5 EIF4G1 MFHAS1 LRIG1 S100P CHD7 CDO1 NFIB LAMA5 MITF COL4A6 HHEX PLOD2 ZFPM2 DMXL2
CYP1B1 ANKRD17 MSL1 SCUBE2 PILRB SLC39A6 ZNF12 GNAS NRCAM FKBP11 KIF14 ELOVL5 AQP9 POU2AF1 SMTN ECHDC1 FBLN1 DPT CNTN1 SC5D ADAM9 ARHGEF12 AKAP12 EML4 ABHD3
ARMCX3 GOLGA8A UPK1B RNF38 ACSL1 RIN2 CEP55 RHOB STK39 LRP4 CHST12 RHOBTB3 FGA FBN1 LYPLA1 KIF20A SVIL CAPZA2 SCARB2 YTHDF1 SIAH2 IQGAP2 GLA TRAM1 IL11RA
DLD P4HTM TLK2 FILIP1L CITED1 DLG1 PTK2 TAB2 RERE SLC16A1 PBX1 SLN TNNC2 ALDH1A2 DUSP1 LTF OLFML2B GOLIM4 PNN GAS1 HECA INPP4B SLC1A3 CCNC

Set: SAR1A
secretion associated, Ras related GTPase 1A.  (NCBI Entrez Gene Database, 56681)
Link: https://ncbi.nlm.nih.gov/gene/56681
